# BMS-833923

Organism: Homo sapiens
Source: Enrichr library LINCS L1000 Chem Pert Consensus Sigs
Set type: genes differentially expressed after treatment with a drug or compound
Resource: https://maayanlab.cloud/sigcom-lincs/#/Download

Up-regulated or higher (248):
ABCF1, ACAT2, ACLY, ADCY1, ADCY9, ADM, AHNAK, ALDOC, APBA2, ARID1A, ARL4C, ASRGL1, BAG3, BAMBI, BHLHE41, BICD1, BMP7, BPIFA1, BZW2, C2CD5, CA8, CAPN2, CAPN9, CCDC86, CCL20,
CCNL1, CD4, CDC45, CEACAM5, CEMIP, CENPE, CES1, CHAC1, CHD7, CHI3L1, COBL, COG2, COG7, CST1, CUX1, CXCL8, CYP51A1, DCT, DDIT3, DDX11, DDX17, DDX39A, DHCR24, DNAJC7, DUSP10,
DUSP4, EFNB3, EGR1, EIF5A, EMP2, ENAH, ENC1, ENO1, ENO2, ESF1, EYA2, F3, FASN, FN1, FOS, FOSB, GABRP, GALNT3, GALNT6, GATA6, GATAD2A, GDPD5, GNE, GRAMD4, GREB1,
HERPUD1, HEY1, HIC2, HIRA, HK2, HMGCR, HMGCS1, HNRNPA0, HNRNPA1, HPCAL1, HSPA1A, HSPA6, IDH1, IDI1, IER2, IER3, IGFBP5, IKBKE, IL17RB, IL6R, INSIG1, IRS2, JUN, KAT6A, KIF20A,
KLF4, KLF6, KLHDC8A, KRT19, LCN2, LCP2, LDLR, LEF1, LEFTY1, LGALS2, LGALS3, LGR5, LIN28A, LITAF, LMNB1, LPAR6, LRP8, LRRN3, LSS, LYN, LYST, MAGEA12, MAGEA3, MAGEA6, MAMLD1,
MAN1C1, MAP4K4, MFGE8, MID1, MLPH, MPHOSPH8, MSLN, MSMB, MSMO1, MYC, NANOG, NAV2, NEU1, NLRP2, NOP2, NOP56, NOTCH2NLA, NPIPB3, NQO1, NR2F1, NSDHL, OCA2, OLFML2A, OPN3, P3H2,
PAEP, PARP2, PDE8B, PDIA3, PDZD2, PDZK1IP1, PDZRN3, PGD, PHACTR4, PHIP, PHLDA1, PHLDA2, PIGR, PITPNC1, PITX1, PLAU, PLK2, PNPLA3, PODXL, POLR3E, PPFIBP2, PPP1R15A, PRR11, PTGER2, PYGB,
RARRES1, RASAL1, RASGRP1, RBM34, RCBTB2, RFTN1, RHOBTB3, RNH1, RPA2, RPL10, RRS1, S100A10, SALL1, SCD, SERPINA1, SERPINB2, SETD6, SFRP4, SH3BP4, SLC1A3, SLC24A3, SLC25A1, SLC25A13, SLC2A3, SLC34A2,
SLC39A8, SLC6A14, SMAD3, SMYD3, SOX9, SPDEF, SPON1, SQLE, SQSTM1, SRSF7, ST3GAL1, STC1, TACSTD2, TARBP1, TBC1D31, TBX2, TCF7, TENM4, TF, TFAP2C, TGM2, TKT, TMEM158, TNC, TNFAIP3,
TNFRSF11B, TNFSF10, TNS3, TOMM20, TPI1, TRIB1, TRIB2, TRIM24, TYRO3, UAP1L1, VCAN, WBP11, WFDC1, WNT2, XYLT1, YTHDF1, YWHAZ, ZC3H4, ZMIZ1, ZNF160, ZNF611, ZNF721, ZYX

Down-regulated or lower (245):
ANXA3, LRPAP1, RBBP8, S100A2, ME2, FAM3C, PSAT1, PPP2R3C, SUCLA2, AGPAT5, TRIM22, ISG15, CD69, CD320, ERG, CRTAP, TXNDC9, CTBS, SERPINB5, NPY1R, ACSL4, GJA1, LMAN1, DSE, CD59,
PTH2R, MYCBP, ARNT2, TMEM59, RIDA, SLIT2, HERC5, AKR1C3, PDE2A, TMEM47, PLGRKT, BMI1, SH3BGR, CXCL12, MBNL2, RCAN1, COX7B, CXCL13, TSPAN8, SKP1, GC, ANPEP, CRYZ, FZD6, TSPAN6,
CXCL14, SCG5, COL2A1, F2RL1, CLIC2, ALOX5, HPGD, GATM, C1QB, VPS72, PSMD10, RWDD2B, ACTA2, COL11A1, GNAI1, PRAF2, GCA, CLIC5, DRAP1, LYPLA1, ECI2, DLD, CLU, LYRM1, GRB14,
COL14A1, ADD1, KRT14, DHRS7, PDCD4, KIAA0232, NECTIN3, DECR1, PCCB, GUK1, FAS, ABCG1, ARG1, TSC22D3, COX7A1, COL17A1, RNASE1, KIF2A, HMGCS2, MRFAP1L1, MET, CPT1A, CIRBP, PPA2, SYNM,
LAMB1, AADAC, PLAGL1, HSDL2, GAMT, CRP, EAF2, SESN1, COMMD8, TDO2, ACKR1, COL3A1, SRPX, UCHL1, AQP1, DLK1, AREG, HEBP1, UROS, KRT5, PRSS3, CLEC2B, TIMM17B, CAPZA2, ABAT,
DPT, CAV2, TESC, INPP1, DDHD2, LGALS4, IL15, ANXA4, REEP5, PON3, HSD17B2, IFIT1, FABP4, IL13RA2, CYBRD1, CA2, GOLM1, CFH, TSPAN13, SPARCL1, TWSG1, MYO6, BAG2, SELENOP, MCUR1,
DNASE1L3, LIG1, SMAD2, GBE1, FXYD1, TMEM106B, GRB7, ADH1B, GGH, BECN1, CCDC90B, WASF1, HSPA4L, ACSF2, IL32, STAB1, PLA2G4C, MALL, CCPG1, ENPP4, GPX3, SCUBE2, MAEA, HSPA13, PLS3,
LRP10, IFT25, SELENOW, MFAP5, UAP1, RPRD1A, RCBTB1, TCF4, SLC30A9, TM4SF4, SDC1, ADIRF, SAR1B, STOM, ARPP19, MYBPC1, C7, NT5E, IFI44, LY96, SDC2, ACAA2, HLTF, MOXD1, IFI27,
ATP5ME, MECOM, AGTR1, CLEC3B, TMEM106C, ISCU, GLS, RNF11, THYN1, C1D, MEOX2, SRGN, NDUFB6, EIF1AY, IFI35, LANCL1, DDB2, MICU2, ALCAM, LYVE1, RAB40B, MT1M, TPD52L1, CCL19, ARL3,
ADGRG2, VCAM1, GNG10, SFN, PDGFD, LY6E, PXMP2, CYTL1, CYFIP2, ADD3, AKR1B10, PFN2, ACAT1, PIGK, HSD17B4, CAV1, GSTO1, DSP, LPAR1, CFD
